Organism: Homo sapiens
Source: Harmonizome dataset LINCS L1000 CMAP Signatures of Differentially Expressed Genes for Small Molecules
Set type: small molecule perturbation
Association: gene-small molecule associations by differential expression of gene following small molecule perturbation
Measurement: gene expression by L1000 assay

Increased expression (13):
APOE, CLU, NUPR1, IL1R1, ASS1, H1-0, EFEMP1, SLC39A14, KLHL9, PRKCH, S100A10, 1060P11.3, TUSC3

Decreased expression (70):
- RBFOX2 (RNA binding fox-1 homolog 2)
- PERP (p53 apoptosis effector related to PMP22)
- TFF3 (trefoil factor 3)
- ZFP36L1 (ZFP36 like 1 zinc finger CCCH-type)
- FZD1 (frizzled class receptor 1)
- MYC (MYC proto-oncogene, bHLH transcription factor)
- PRKAR1A (protein kinase cAMP-dependent type I regulatory subunit alpha)
- CDC42EP3 (CDC42 effector protein 3)
- DUSP6 (dual specificity phosphatase 6)
- COL6A3 (collagen type VI alpha 3 chain)
- SRPX (sushi repeat containing protein X-linked)
- TUBB2A (tubulin beta 2A class IIa)
- PHLDA1 (pleckstrin homology like domain family A member 1)
- TUBA1A (tubulin alpha 1a)
- ADORA2B (adenosine A2b receptor)
- KLF10 (KLF transcription factor 10)
- EIF4A1 (eukaryotic translation initiation factor 4A1)
- NREP (neuronal regeneration related protein)
- PDE4B (phosphodiesterase 4B)
- TRIB2 (tribbles pseudokinase 2)
- STEAP1 (STEAP family member 1)
- HSPA6 (heat shock protein family A (Hsp70) member 6)
- CCN2 (cellular communication network factor 2)
- DUSP4 (dual specificity phosphatase 4)
- RHOH (ras homolog family member H)
- STX1A (syntaxin 1A)
- SORL1 (sortilin related receptor 1)
- CHN1 (chimerin 1)
- FN1 (fibronectin 1)
- MCL1 (MCL1 apoptosis regulator, BCL2 family member)
- EGR3 (early growth response 3)
- FOSL1 (FOS like 1, AP-1 transcription factor subunit)
- CBR3 (carbonyl reductase 3)
- SH2B3 (SH2B adaptor protein 3)
- VCAN (versican)
- TMEM158 (transmembrane protein 158)
- F2RL1 (F2R like trypsin receptor 1)
- POPDC3 (popeye domain cAMP effector 3)
- MARCKS (myristoylated alanine rich protein kinase C substrate)
- AREG (amphiregulin)
- EGR2 (early growth response 2)
- PIP (prolactin induced protein)
- ADRB2 (adrenoceptor beta 2)
- FXYD3 (FXYD domain containing ion transport regulator 3)
- AZGP1 (alpha-2-glycoprotein 1, zinc-binding)
- TACSTD2 (tumor associated calcium signal transducer 2)
- AHR (aryl hydrocarbon receptor)
- CXCR4 (C-X-C motif chemokine receptor 4)
- SPRY2 (sprouty RTK signaling antagonist 2)
- SPRY4 (sprouty RTK signaling antagonist 4)
- GPM6B (glycoprotein M6B)
- IER3 (immediate early response 3)
- CREB1 (cAMP responsive element binding protein 1)
- CEACAM5 (CEA cell adhesion molecule 5)
- HOXA10 (homeobox A10)
- SHB (SH2 domain containing adaptor protein B)
- RND3 (Rho family GTPase 3)
- SEPTIN2 (septin 2)
- TUBB2B (tubulin beta 2B class IIb)
- PHLDA2 (pleckstrin homology like domain family A member 2)
- SPINK5 (serine peptidase inhibitor Kazal type 5)
- EREG (epiregulin)
- NKX3-1 (NK3 homeobox 1)
- ETV1 (ETS variant transcription factor 1)
- LRRFIP1 (LRR binding FLII interacting protein 1)
- CEACAM6 (CEA cell adhesion molecule 6)
- HBEGF (heparin binding EGF like growth factor)
- CXCL13 (C-X-C motif chemokine ligand 13)
- XIST (X inactive specific transcript)
- SFN (stratifin)

Gene list: BRD-K85402309_dovitinib_MDAMB231_3_h_0.04_um
